Organism: Mus musculus (genes given as human orthologs)
Source: Harmonizome dataset RummaGEO Drug Perturbation Signatures
Set type: drug perturbation
Association: gene-drug perturbation associations by differential expression of gene following drug perturbation
Measurement: gene expression by RNA-seq

Increased expression (20):
- ADAM12 (ADAM metallopeptidase domain 12)
- ADGRV1 (adhesion G protein-coupled receptor V1)
- APBA2 (amyloid beta precursor protein binding family A member 2)
- C8orf74 (chromosome 8 open reading frame 74)
- COL5A3 (collagen type V alpha 3 chain)
- DOCK7 (dedicator of cytokinesis 7)
- EFCAB3 (EF-hand calcium binding domain 3)
- EYA1 (EYA transcriptional coactivator and phosphatase 1)
- FAM181B (family with sequence similarity 181 member B)
- GRID1 (glutamate ionotropic receptor delta type subunit 1)
- GSN (gelsolin)
- IFI27L2 (interferon alpha inducible protein 27 like 2)
- IGF2 (insulin like growth factor 2)
- NCKAP1 (NCK associated protein 1)
- PIERCE1 (piercer of microtubule wall 1)
- SERPINA12 (serpin family A member 12)
- SMCP (sperm mitochondria associated cysteine rich protein)
- TMEM156 (transmembrane protein 156)
- TMIGD1 (transmembrane and immunoglobulin domain containing 1)
- TMPRSS4 (transmembrane serine protease 4)

Decreased expression (9):
- ZDHHC19 (zDHHC palmitoyltransferase 19)
- FGF10 (fibroblast growth factor 10)
- IFIH1 (interferon induced with helicase C domain 1)
- HYAL4 (hyaluronidase 4)
- MME (membrane metalloendopeptidase)
- CEACAM19 (CEA cell adhesion molecule 19)
- RBM24 (RNA binding motif protein 24)
- OMG (oligodendrocyte myelin glycoprotein)
- NRP2 (neuropilin 2)

Gene set: GSE129370_0_v_3_ethanol_mouse
wt liver sample ethanol fed strain c57bl/6 age 3 months agent /variation wildtype sex female vs ko liver sample ethanol fed strain c57bl/6 age 3 months agent /variation sirt6 specific knockout sex female (RummaGEO, )
Study: GSE129370
Link: https://rummageo.com/term-search?q=GSE129370
